Organism: Homo sapiens
Source: Harmonizome dataset LINCS L1000 CMAP Signatures of Differentially Expressed Genes for Small Molecules
Set type: small molecule perturbation
Association: gene-small molecule associations by differential expression of gene following small molecule perturbation
Measurement: gene expression by L1000 assay

Increased expression (50):
- TNS3 (tensin 3)
- TMT1A (thiol methyltransferase 1A)
- TSPAN13 (tetraspanin 13)
- MAOA (monoamine oxidase A)
- GSTP1 (glutathione S-transferase pi 1)
- SCNN1A (sodium channel epithelial 1 subunit alpha)
- 1060P11.3
- NLRP2 (NLR family pyrin domain containing 2)
- KCNJ2 (potassium inwardly rectifying channel subfamily J member 2)
- FLNA (filamin A)
- FKBP1A (FKBP prolyl isomerase 1A)
- HAPLN1 (hyaluronan and proteoglycan link protein 1)
- TSPAN8 (tetraspanin 8)
- LBH (LBH regulator of Wnt signaling pathway)
- TCF4 (transcription factor 4)
- SPINK2 (serine peptidase inhibitor Kazal type 2)
- MUC16 (mucin 16, cell surface associated)
- CD164 (CD164 molecule)
- RFX5 (regulatory factor X5)
- PGK1 (phosphoglycerate kinase 1)
- LTA4H (leukotriene A4 hydrolase)
- LCP1 (lymphocyte cytosolic protein 1)
- PAPSS1 (3'-phosphoadenosine 5'-phosphosulfate synthase 1)
- IGL (immunoglobulin lambda locus)
- GPM6A (glycoprotein M6A)
- SCGB2A1 (secretoglobin family 2A member 1)
- ENO1 (enolase 1)
- DNTT (DNA nucleotidylexotransferase)
- BEX3 (brain expressed X-linked 3)
- OSMR (oncostatin M receptor)
- CHRDL1 (chordin like 1)
- AK4 (adenylate kinase 4)
- S100A4 (S100 calcium binding protein A4)
- SEMA3C (semaphorin 3C)
- VIM (vimentin)
- IGFBP2 (insulin like growth factor binding protein 2)
- PDGFC (platelet derived growth factor C)
- ITM2A (integral membrane protein 2A)
- DES (desmin)
- FOLR1 (folate receptor alpha)
- STEAP1 (STEAP family member 1)
- MACF1 (microtubule actin crosslinking factor 1)
- ALCAM (activated leukocyte cell adhesion molecule)
- BCHE (butyrylcholinesterase)
- PBX3 (PBX homeobox 3)
- KCNMA1 (potassium calcium-activated channel subfamily M alpha 1)
- HOPX (HOP homeobox)
- GNPTAB (N-acetylglucosamine-1-phosphate transferase subunits alpha and beta)
- NREP (neuronal regeneration related protein)
- PRKCB (protein kinase C beta)

Decreased expression (64):
- APOLD1 (apolipoprotein L domain containing 1)
- ARID4B (AT-rich interaction domain 4B)
- BAMBI (BMP and activin membrane bound inhibitor)
- BTG2 (BTG anti-proliferation factor 2)
- CBR3 (carbonyl reductase 3)
- CCN2 (cellular communication network factor 2)
- CCNE2 (cyclin E2)
- CD14 (CD14 molecule)
- CD24 (CD24 molecule)
- CDC25A (cell division cycle 25A)
- CDCA4 (cell division cycle associated 4)
- CDKN1A (cyclin dependent kinase inhibitor 1A)
- CEBPZ (CCAAT enhancer binding protein zeta)
- CHD1 (chromodomain helicase DNA binding protein 1)
- DDIT4 (DNA damage inducible transcript 4)
- DNAJB1 (DnaJ heat shock protein family (Hsp40) member B1)
- DUSP4 (dual specificity phosphatase 4)
- EGR3 (early growth response 3)
- EIF5 (eukaryotic translation initiation factor 5)
- ESR1 (estrogen receptor 1)
- F2RL1 (F2R like trypsin receptor 1)
- FABP7 (fatty acid binding protein 7)
- FOSL1 (FOS like 1, AP-1 transcription factor subunit)
- FOXO1 (forkhead box O1)
- FZD7 (frizzled class receptor 7)
- GADD45B (growth arrest and DNA damage inducible beta)
- GATA2 (GATA binding protein 2)
- GATA3 (GATA binding protein 3)
- GEM (GTP binding protein overexpressed in skeletal muscle)
- GREB1 (growth regulating estrogen receptor binding 1)
- HERPUD1 (homocysteine inducible ER protein with ubiquitin like domain 1)
- HMGCS1 (3-hydroxy-3-methylglutaryl-CoA synthase 1)
- HMOX1 (heme oxygenase 1)
- IER2 (immediate early response 2)
- IER3 (immediate early response 3)
- IER5 (immediate early response 5)
- IFI27 (interferon alpha inducible protein 27)
- KLK6 (kallikrein related peptidase 6)
- LCN2 (lipocalin 2)
- LTF (lactotransferrin)
- LXN (latexin)
- LYZ (lysozyme)
- MIR22HG (MIR22 host gene)
- MYC (MYC proto-oncogene, bHLH transcription factor)
- NFIL3 (nuclear factor, interleukin 3 regulated)
- NR2F2 (nuclear receptor subfamily 2 group F member 2)
- NRIP1 (nuclear receptor interacting protein 1)
- NUP98 (nucleoporin 98 and 96 precursor)
- PFKFB3 (6-phosphofructo-2-kinase/fructose-2,6-biphosphatase 3)
- PHLDA2 (pleckstrin homology like domain family A member 2)
- POLR1C (RNA polymerase I and III subunit C)
- SCAF8 (SR-related CTD associated factor 8)
- SDC4 (syndecan 4)
- SLC7A11 (solute carrier family 7 member 11)
- SOX9 (SRY-box transcription factor 9)
- TFAP2A (transcription factor AP-2 alpha)
- TFF1 (trefoil factor 1)
- TIPARP (TCDD inducible poly(ADP-ribose) polymerase)
- TMEM255A (transmembrane protein 255A)
- TRPS1 (transcriptional repressor GATA binding 1)
- WTAP (WT1 associated protein)
- XBP1 (X-box binding protein 1)
- ZFP36 (ZFP36 zinc finger CCCH-type)
- ZFP36L2 (ZFP36 like 2 zinc finger CCCH-type)

Gene list: BRD-K79090631_CGP-60474_BT20_3_h_0.04_um
